estradiol homo sapiens gpl91 gds884 chdir
Homo sapiens, Enrichr library Drug Perturbations from GEO 2014

Study: GDS884
Set type: genes differentially expressed after treatment with a drug or compound
Resource: http://www.ncbi.nlm.nih.gov/geo/

Up-regulated or higher (38):
RPSAP19, RPS20, RPL10, RPL37A, RPS9, RPL17, RPS15, RPS21, RPS2, TMSB4X, RPL9, RPS19, UBC, RPS17, ACTG1, RPLP1, RPS3A, AURKA, ACTB, RPS12, B2M, HSP90AB1, TUBB, RPS16, RPL24,
HSPB1, CLU, RPL8, HMGN2, ANXA2P3, GAPDH, ENO1, HLA-C, GNAS, CFL1, RPS3, RPS23, RPL32

Down-regulated or lower (64):
- AA156240
- AHNAK (AHNAK nucleoprotein)
- ALDOA (aldolase, fructose-bisphosphate A)
- ANKRD12 (ankyrin repeat domain 12)
- AP1S1 (adaptor related protein complex 1 subunit sigma 1)
- APP (amyloid beta precursor protein)
- ARF1 (ARF GTPase 1)
- CANX (calnexin)
- CAPN2 (calpain 2)
- CDK2AP2 (cyclin dependent kinase 2 associated protein 2)
- CITED2 (Cbp/p300 interacting transactivator with ED-rich tail 2)
- COPB1 (coat protein complex I subunit beta 1)
- COX7A2 (cytochrome c oxidase subunit 7A2)
- CRIM1 (cysteine rich transmembrane BMP regulator 1)
- CSRP1 (cysteine and glycine rich protein 1)
- DDIT4 (DNA damage inducible transcript 4)
- DDX5 (DEAD-box helicase 5)
- DSTN (destrin, actin depolymerizing factor)
- EIF2AK2 (eukaryotic translation initiation factor 2 alpha kinase 2)
- EIF4G1 (eukaryotic translation initiation factor 4 gamma 1)
- FEZ2 (fasciculation and elongation protein zeta 2)
- FOXJ2 (forkhead box J2)
- HIF1A (hypoxia inducible factor 1 subunit alpha)
- HSPA8 (heat shock protein family A (Hsp70) member 8)
- HSPG2 (heparan sulfate proteoglycan 2)
- ILF3 (interleukin enhancer binding factor 3)
- JAG1 (jagged canonical Notch ligand 1)
- KDELR1 (KDEL endoplasmic reticulum protein retention receptor 1)
- KIF2C (kinesin family member 2C)
- KIF3B (kinesin family member 3B)
- LOC731049
- LRP3 (LDL receptor related protein 3)
- MACF1 (microtubule actin crosslinking factor 1)
- MAGEA5P (MAGE family member A5, pseudogene)
- MCL1 (MCL1 apoptosis regulator, BCL2 family member)
- MT1P3 (metallothionein 1 pseudogene 3)
- MYL12B (myosin light chain 12B)
- NDUFS6 (NADH:ubiquinone oxidoreductase subunit S6)
- NUDC (nuclear distribution C, dynein complex regulator)
- OAT (ornithine aminotransferase)
- PLIN2 (perilipin 2)
- PLK2 (polo like kinase 2)
- PTP4A1 (protein tyrosine phosphatase 4A1)
- RHOBTB1 (Rho related BTB domain containing 1)
- RND3 (Rho family GTPase 3)
- RPL13A (ribosomal protein L13a)
- RPL21P80 (ribosomal protein L21 pseudogene 80)
- RPL23 (ribosomal protein L23)
- RPL35 (ribosomal protein L35)
- RPS6KA1 (ribosomal protein S6 kinase A1)
- SAMD4A (sterile alpha motif domain containing 4A)
- SEC16A (SEC16 homolog A, endoplasmic reticulum export factor)
- SERTAD2 (SERTA domain containing 2)
- SFI1 (SFI1 centrin binding protein)
- SFN (stratifin)
- SND1 (staphylococcal nuclease and tudor domain containing 1)
- SSR2 (signal sequence receptor subunit 2)
- SYPL1 (synaptophysin like 1)
- TOMM20 (translocase of outer mitochondrial membrane 20)
- TXNRD1 (thioredoxin reductase 1)
- TXNRD2 (thioredoxin reductase 2)
- VEGFC (vascular endothelial growth factor C)
- YIF1A (Yip1 interacting factor homolog A, membrane trafficking protein)
- ZBTB5 (zinc finger and BTB domain containing 5)
